Organism: Homo sapiens
Source: Enrichr library Sciplex Drug Perturbation Signatures 2025
Set type: genes differentially expressed after treatment with a drug or compound
Resource: https://jaspar.elixir.no/

Up-regulated or higher (499):
TAOK3 SLC30A7 PCNX1 MEF2A TFPI BCAT2 SQSTM1 LANCL1 TNPO3 BICD1 SPNS1 KDM2B ABCC4 FGD6 PHF8 GEMIN5 NTS ARF4 UBE2H CDKL5 USP4 RAB7A PCSK6 DSCAM SLC9A7
PITPNM2 RFX2 ZEB1 PARD6B CEP112 WWP1 PLS3 RPS15 MIER1 TEX9 THSD4 LYPLA1 NEK9 ZSWIM7 PAWR NIPSNAP2 NCOR1 MTA3 DNHD1 TNPO1 ABI2 RNF217 FAM222B CEACAM1 ETF1
GALM ETFA CPSF6 AHI1 B4GALT1 AMN1 LATS2 ZHX2 ITFG1 KYNU TESC SLC22A3 VPS13C PAIP2 RPRD1A NCOA1 FOXP1 NTN4 MAPK1IP1L NEDD4 ARID2 TRAM1 NSMCE2 CHST11 N4BP2L2
DNPEP PATJ MLPH APP OSBPL9 JMJD1C TNFRSF10D RIN2 ARL15 IGFBP3 HNRNPLL KLF12 PILRB PTGR1 SMIM14 VWA8 FNBP1 TXN2 ZER1 ZBTB20 IRS2 RPN2 SPIRE2 KAT6A CPLANE1
LRMDA RPS6KA3 FHIT PPP3CC FBXL17 FBXL2 ZMAT4 CNKSR2 PLEKHA5 GSK3B AGAP1 IL13RA1 SLPI FANCL ZCCHC9 FBXO17 MGLL BTRC EXT1 ZBTB7A SOS2 ATAD2B NOSTRIN DNAAF9 UBE2N
RPS18 TBC1D4 PIK3CB TNRC6B TMC7 NF1 PDE4D EYA4 SETDB1 KIAA0232 KIFC3 NINL UGGT1 TBC1D2B IKBIP RPRD2 MKLN1 ABTB3 TOX3 DSTN ACBD6 TRAPPC9 GPCPD1 NRG1 NR1D2
FAM13B PHF21A GOSR1 CLIP2 PTPRA RBFOX3 PRKD1 ITM2C GCLM NSD2 ARHGEF12 PITPNC1 HMBOX1 FBXL20 LOC102724023 COL4A4 FRMD3 ERMP1 PCNX2 FGL1 PPP4R3A TASOR2 ETNK1 CERS6 PARD3B
CAMKMT PLA2G4A TPM1 CDK13 RANBP9 TMC5 TCF12 CSTPP1 PTPRJ RUNX1 GOLPH3L MORF4L1 FER RREB1 BRWD1 ATXN10 SYT1 R3HDM1 AHCYL2 ITGB5 LDAH FRYL CST3 PDE7A EGR1
CAPZA1 DUSP4 MRTFB AKR1B1 PDE10A FAM13A LDLRAD4 HIP1 USP3 FOXN3 LARGE1 CDC27 TTC3 IDI1 RAP1GAP2 MYO9A YAP1 PTPRK BIRC6 KHDC1 AVPI1 RIOK3 WWOX PLCB1 PBX3
IL18 R3HDM2 MSI2 PPHLN1 SYAP1 TANC2 ICE2 AKT3 LARP1B MELTF BCR UGGT2 TACC1 WBP1L FTO PCBP2 USP40 SPATA6L NHSL1 HDAC8 SH3PXD2A ATP1B3 AFF4 ARHGAP18 COL4A3
CYTH1 PCGF5 ARB2A LDLR PYGO1 BMPR1B GPRC5A ETV6 CCDC91 YWHAZ RALGAPA1 RNF115 PTBP3 MAML3 LMCD1 EHBP1 CCDC57 CYP2S1 MACROD2 RBM39 CTNNBL1 ADAMTS10 TRPC1 TPD52L1 LRRK2
CNST NARS2 EXOC6B ACOT9 GABARAPL1 HSD17B12 MON2 CYP24A1 DOCK4 PI4KA NECTIN2 TXNRD1 ZNF346 ASCC2 ATE1 PEX26 NTRK3 SMG7 TBC1D9B CNKSR3 MAML2 ENSA FOSL1 MYO10 MMAB
PHKB LTBP1 TNS4 PSD3 BCL11B SGPP1 SLC22A23 BMPR2 TBC1D8 FAM177A1 SLC35B4 NR4A3 CDK19 FOXJ3 LINGO2 GALNT10 MAGED1 RAB6A GNAS SETD2 DRAM1 PCSK5 SOX4 COL4A5 GNAL
NAPEPLD MUC5AC NFATC2IP CUX1 ST3GAL2 ARHGEF28 KANSL1 ATRN LITAF SMYD3 TM4SF20 SH3KBP1 XIAP ADNP ZBTB1 PPP1R12A BRIP1 ATOSA ARSD BICRAL MZT2A NFE2L2 DIAPH2 DENND4A CST1
PTP4A2 DCAF10 PAFAH1B1 CFH HIF1A FN1 LLGL2 COBL BNIP2 MTHFD1L NR4A1 NBEAL1 ASXL2 NKTR PLD3 SLC35D2 TMEM184B PAPPA CDK12 ELF3 ENOSF1 ACTN1 PDXK ABCC3 BCAS3
CACNA1D TCP11L2 SCFD1 NBAS USP34 LPP ELMO1 TMEM131 ZCCHC7 RNF38 ECHDC2 KIAA1217 SHTN1 METTL16 HOMER2 TOP6BL TIGAR TMEM135 CCNJL CREB1 SPPL3 DAPK1 MINDY2 KDM6A PDZD8
TTC28 VASP VMP1 NR2C1 ULK2 ATP6V0E1 CHCHD3 EPS8 PTPRM CNNM2 MFF PLCB4 LTAP1 LGR4 FA2H ARHGAP26 TENT4B SNX25 SH3BGRL EVA1C GIGYF2 RALGAPA2 NBEA ZNF609 MUC5B
LSG1 CNTN1 AGFG1 B4GALT5 DYRK1A ELP2 PBX1 ARHGAP5 FASTKD1 PCED1B SRP54 OTUD7B NFAT5 PMEPA1 DDIT3 SHANK2 TANGO6 EIF4G3 TANK TCP11L1 SDCCAG8 UNC13B PDLIM5 BICDL1 FOCAD
TRIP4 SNAP25 TMEM245 FCGBP SLC23A1 PACS1 CACNA2D1 PLA2R1 VPS8 UBASH3B AVL9 MYO1D TIPARP ABR ATG2B PAQR5 UBXN4 TPM4 RBMS2 MBNL2 SPATS2 ING5 MICU2 EPHX1 SYT17
FBXW7 ANKRD17 IFT81 MCCC2 GLS2 UTRN FUT8 TAF2 CNTNAP3B TRIO ARHGAP21 CP CPEB4 RPS27L PRKAA1 RERE MDM2 ANK3 THSD7A PLEKHA7 FOSL2 ATP5MC2 ST3GAL4 METTL23

Down-regulated or lower (500):
PEAK1, ROCK1, COX8A, AHNAK, IQGAP1, SSR1, BCLAF1, DST, RPL15, MAGI3, RPS11, DSG2, RBL1, ANAPC11, PPP3CA, FANCA, DHTKD1, GOLGA4, GLYR1, TPR, PRKDC, SEMA3A, VPS13B, EIF5B, RPSA,
ATP1B1, ARHGAP42, MED29, CTDSPL2, ABCF2, ABCC2, GLI2, SNRPA, UBE2D2, MLLT10, CTBP2, OLA1, RFX7, SYNE2, PSMD8, PTMS, CENPF, RPL32, SMC4, SMURF2, CADM2, PTPN12, RABL6, OSTC, RPS23,
VIRMA, SMARCC2, RPLP0, SLC71A2, LDHB, ACLY, SLK, MTUS1, KIF14, UVRAG, PDCD5, NUCB1, CCDC92, WWC1, PUM3, EIF2S2, ALDH3A1, TOMM70, CCDC14, ZSWIM6, GCNT2, GAPDH, EREG, SH3D19, KHDC4,
PLEC, FXYD5, SF3B3, HNRNPA2B1, ROCK2, LUC7L3, NUCKS1, SMG6, TMBIM6, PRKD3, CUL5, NAA25, PCYOX1, SON, VKORC1L1, APRT, NRBP1, GMDS, KIF13A, MAP3K20, MGST1, STAT3, AFG3L2, SMC3, HECTD1,
MAP3K11, AQR, CTNNA1, CELSR1, HADHA, DYNC1H1, AHNAK2, NUP98, FOXK2, TENT4A, GABRB3, CD99L2, PRRC2C, CALR, MCMBP, SCD, COPB1, MACF1, NQO1, SLC38A6, TRIM28, PPIB, RNF43, RPL4, KRT18,
SUMF1, RPL28, FADS2, KIF5B, RSU1, DHFR, KNTC1, ARHGDIA, KRT81, PDIA6, ASH1L, CKAP5, NRP1, UBL4A, DNA2, RABEPK, ANAPC16, CALM2, SIK3, SPTAN1, TAOK1, PRAG1, EPN2, LRIF1, POLR2A,
ZZEF1, LYN, TET3, WWTR1, YLPM1, TBCA, SLC3A2, SUCLG2, MYO1E, ERP44, ACVR1B, FLNA, RASA2, IL6ST, GFPT1, GRAMD1B, SETD5, BSG, ESF1, FAT1, CALD1, MYOF, TEAD1, VCAN, HELZ,
TFCP2, TPM2, OSBPL3, KARS1, TNFAIP8, HNRNPR, PSMC4, PRR11, SLC38A10, YWHAB, DNAJC5, LIN52, H3-3B, ABCC1, GATAD2A, FLNB, AP2B1, SMG1, GPC1, ANTXR1, RPLP1, BRCA1, P4HB, ABL2, JAG1,
EZR, GPATCH2, TUBB, UBE2G1, ADAM10, MTDH, CA12, ERH, RAB3GAP2, COMMD10, KTN1, CTCF, ARHGAP35, EP300, ERCC8, TCF25, EXOC4, OPA3, HSP90AA1, ZNF714, ITPA, ZNF652, C5, KPNB1, RNF19A,
EEIG1, NHERF1, PKM, RPL37A, MRPL13, ANXA1, DOCK5, RPS2, NFIA, DUSP16, HACD3, CCT6A, ARIH1, KMT2A, RAB5A, USP9X, SDAD1, MLEC, KPNA2, ALDH1A1, ASPM, PPA2, FAM107B, SLC12A2, S100A6,
AKR1C2, CUEDC1, GTF2E2, MCM4, POLR1A, THOC2, EFTUD2, ALKBH1, RPS16, MAPK1, TRIM16, HACD2, SEC11A, RTN4RL2, UBA2, GPAT3, CAPNS1, CHD4, RPS19, ASPH, CLTC, AKR1C1, NUP214, GNPDA1, PHACTR4,
EGLN1, VIM, DENND6A, MLLT3, SPTBN1, TUSC3, ZC3HAV1, KAT6B, BAZ1B, PRRC2B, QSER1, NRCAM, BTBD9, NR3C1, RCOR1, CLPTM1, PCDH9, GSE1, SRBD1, NUP107, CPLX2, RPS6, MPG, TUBGCP2, ABTB2,
FMN1, DBF4B, CCT5, TNRC18, TRIM33, CMIP, TUBB4B, ANXA2, TMEM120B, CSNK2A2, RPL19, MRPS18B, RAI1, PSMB7, STIP1, ACTN4, RPL8, AKR1B10, TAF1, PARP4, SCAI, DYNC1LI2, EBF1, GOLGB1, MELK,
HDLBP, LRP8, LIMS1, TIMELESS, ATP2B1, SRGAP1, TSPAN15, DHX57, TP63, SLTM, GRIN2B, NLN, HSPD1, RAB3GAP1, SLC25A2, MPHOSPH9, ATP1A4, STIL, CCNL1, FANCI, PPP1CA, DHX9, ZCCHC10, CD44, DIDO1,
NOLC1, SLC7A7, KDELR1, TM4SF1, VPS72, LARP4, LMAN2, TPM3, MCM8, PHGDH, SYNCRIP, EIF4G1, RSF1, WDHD1, MSH2, GPBP1, ZNF638, CDC42BPA, BICC1, PERP, ARHGAP44, RPL18, FOXM1, TRIP12, CCND1,
ITGB1, SCMH1, YWHAE, KIF18A, SUZ12, INF2, ARHGAP11B, ANKRD16, NAP1L1, POLA1, TOP2A, XRCC5, WRN, SERPINA2, ARFGEF1, DNMBP, GPC6, NDFIP1, MED13L, COL4A6, QTMAN, SEPTIN9, ENO1, PRKCA, ZBTB38,
ST6GAL2, BCL2L1, TPD52, NPEPPS, HSP90AB1, POTEF, SSRP1, COMMD1, AKR1C3, PHB1, RSRC1, HNRNPC, SRGAP2, PIAS1, WTAP, ACTG1, HIPK2, FAF1, LONP1, CORO1C, VDAC2, PACSIN2, HSP90B1, UBE3A, CRIM1,
FUS, SF3B2, TUBA1B, EFNA5, RPLP2, RANBP2, XRCC6, DOCK10, WNK1, TMCC1, PPP1R9A, DNAJC2, QKI, PPIG, LAMB1, EHMT1, SLC6A4, RAI14, KRT8, MPRIP, EIF5AL1, SPATS2L, BRI3BP, IGF1R, FTL,
ANKFY1, RPS8, CORO2A, DAG1, CLU, MKI67, RTTN, AGR2, FTH1, UBE2K, MYADM, ATAD2, STX8, PUM2, ZFAND3, MTCL1, DGLUCY, RTN4, NRF1, UCHL1, GSPT1, LOC112694756, SCARB2, CSE1L, CD151,
TAGLN2, VTI1A, PHACTR2, SRPK2, PKP4, FEZ2, RBM6, SPIDR, CCNT2, UBE2O, LRP6, TSPAN4, DDX55, DHRS3, TPI1, HNRNPU, RAB10, S100A4, PA2G4, ABHD2, CPPED1, SKIL, RPS27A, DDX46, TIMP2

Gene list: A549 MC1568 100NM 72H
